# Dimercaptosuccinic-Acid

Organism: Homo sapiens
Source: Enrichr library LINCS L1000 Chem Pert Consensus Sigs
Set type: genes differentially expressed after treatment with a drug or compound
Resource: https://maayanlab.cloud/sigcom-lincs/#/Download

Up-regulated or higher (247):
ACO2, ACSL1, ACTG2, ADGRL3, ADH1B, ADIPOQ, ADORA3, AGAP1, AHNAK2, AKT3, ALOX5, AMD1, ANGPT1, ANK2, APOD, AQP1, AQP4, ASAP3, ASCC3, ATMIN, ATP6V1D, BCL2L13, BNC2, BPIFA1, C1QA,
C1QB, C3, CAST, CAV1, CAV2, CCDC86, CCNB1, CCND2, CD163, CD209, CDH19, CDK2AP1, CHGB, CHI3L2, CHL1, CIT, CLCA1, CLGN, CLIP3, CNN3, CNR1, CPA3, CPSF4, CRNN, CRYAB,
CXCL13, CXCL14, DBI, DDR2, DHDDS, DLD, DMBT1, DMPK, DPT, DPYSL2, DPYSL3, E2F2, EFNB2, ELOVL5, EMP1, EPB41L3, EPHB3, ETV5, F13A1, F3, FABP4, FABP5, FBXO11, FCGBP, FGFBP1,
FKBP5, FLG, FLRT2, FMO2, FOXG1, FRYL, GALNT7, GAPDH, GAREM1, GCNT3, GNA11, GNAS, GPX3, GSTA4, GYS1, HACD1, HDHD5, HOPX, HOXB2, HOXB6, HP, HPGD, HPGDS, HSPA2, HSPB7,
IDH3A, IGFBP2, IPO13, IRS2, ITGA7, JMJD6, KANK1, KANK2, KBTBD11, KCTD12, KHDRBS3, KIF13B, KIF5B, KIT, KLK11, KLK12, KRT1, KRT2, LHFPL6, LPL, LRIG1, LRRC59, LSS, LTF, MAGEA12,
MAGEA3, MAGEA6, MAGED1, MAOA, MAP1A, MBD2, MCF2L, MCM3, ME1, ME2, MEOX2, MFAP4, MFAP5, MRPL24, MS4A12, MS4A4A, MS4A6A, MT1M, MT1X, MT3, MUC5B, MYBPC1, MYC, MYOF, NACC2,
NAT1, NCKAP1, NCOR2, NFATC3, NFIC, NPR3, NRCAM, NRN1, NUSAP1, ORMDL2, PAEP, PCOLCE2, PEG10, PFKFB3, PITX2, PLA2G2A, PLCE1, PLIN1, PMP2, PMP22, PNMA2, POSTN, PRKAR2B, PRUNE2, PTP4A3,
PTPRZ1, PTX3, PUF60, PXMP2, RBPMS, RGL1, RHOBTB3, RNASE1, RNASE2, RPAP1, RTN1, RUBCN, RUVBL2, S100B, SASH1, SCRG1, SFTPA2, SGCE, SLC12A2, SLC1A3, SLC22A5, SLC24A3, SLC26A2, SLC26A3, SLC2A5,
SLC35F2, SLCO2B1, SLIT2, SLN, SMAD1, SORBS1, SPINK1, SPINK2, SPINK5, SPRY1, SPRY2, SPTBN1, SSBP2, ST18, STAB1, SYNM, TBC1D31, TENT5A, TFF1, TFPI2, TGFBI, TGM3, TIMM9, TIMP4, TMEM100,
TMEM255A, TMEM70, TREM2, TSPAN3, TUBB2A, TUBB2B, TUBB3, TUBG1, UBE2S, UBE3B, UCHL1, UNC119B, UQCR10, VPS45, VSIG4, WASHC4, YBX3, ZBTB16, ZDHHC6, ZFHX4, ZG16, ZNF586

Down-regulated or lower (244):
ACAA1, ACKR3, ACSM3, ADAMTS1, ADD3, ADGRG6, ADH5, ADIRF, AHSG, AKIRIN1, ALB, ALCAM, AMBP, APOBEC3B, AQP9, ARID4B, ASPN, ATF3, ATP6V0B, ATXN1, BCL2A1, BGN, BIRC3, BMP4, CAMK2N1,
CAMTA1, CASP2, CCL5, CCN1, CCN2, CCR7, CD8A, CDH1, CDK17, CDKN1A, CDR2, CEP57, CFI, CHAC1, CHMP1B, CHST15, CLIC3, CLU, COL14A1, COL16A1, COL18A1, COL7A1, COL9A3, COLEC11, CPB1,
CSAD, CST3, CSTA, CTNNB1, CXCL1, CXCL12, CXCL5, DACH1, DCPH1, DDIT3, DDIT4, DHRS2, DIO1, DKK3, DLK1, DMTF1, EDN1, EEF1A2, EFHD1, EIF2S3, EIF5, ELF3, ENPP1, EPCAM, EPHB4,
ERBB4, ESR1, EXT1, F2R, F2RL1, FBP1, FCGR3B, FCN1, FGFR4, FKBP14, FLNB, FLRT3, FOLR1, FOS, FST, FXYD2, GCHFR, GDF15, GMDS, GNLY, GOLGA8A, GPR137B, GSTM3, GZMA, GZMB,
GZMH, GZMK, HERPUD1, HGD, HMGA1, HOXA10, HTR2B, ICAM2, ID1, IFI30, IFITM1, IFITM2, IFITM3, IGFBP3, IL32, IL7R, ILK, INSIG2, ISG15, ISYNA1, KAZN, KCNAB1, KCNJ15, KCNJ16, KLRK1,
KRT18, KRT19, KRT23, KRT7, KRT8, KYNU, LAMP5, LCN2, LDB2, LDOC1, LITAF, LRRC17, LSR, LTBP1, LUM, LY75, LYN, LYZ, MAGED2, MAT2B, MDK, MMP9, MSLN, MYBL1, MYD88,
NCF2, NEDD9, NEFH, NGRN, NKG7, NR2F1, NR3C1, NRGN, OSBPL8, PAK1, PDE4D, PEG3, PERP, PHLDA1, PHLDA2, PIK3CB, PIK3IP1, PITPNC1, PLK2, PNRC1, PPBP, PPM1H, PRF1, PRKACB, PRKCZ,
PSAP, PSAT1, PSPH, RAB29, RBP1, RCN1, REL, RELN, RHOB, RHOBTB1, RMND1, RMND5A, RNF128, ROBO1, RRAS2, SAT1, SCGB2A1, SDC1, SELENBP1, SEMA4C, SERPINA1, SERPINA5, SERPINA6, SERPINA7, SEZ6L2,
SFRP4, SGK1, SHTN1, SLC16A4, SLC1A1, SLC1A4, SLC38A2, SLC3A1, SLC5A6, SLC7A11, SNAI2, SORBS2, SORD, SPINT2, SQSTM1, SRGN, STC2, STEAP1, STK10, STXBP2, SYNGR3, TACSTD2, TAPBP, TBC1D9, TBX3,
TCF7, TGIF1, THBS1, THBS2, TIMP1, TMEM41B, TMEM45A, TNFRSF11B, TP53, TRANK1, UGT2B28, VAMP8, VNN1, WFDC1, WIF1, YPEL5, ZMAT3, ZNF652, ZNF721
